Organism: Homo sapiens
Source: Harmonizome dataset NIBR DRUG-seq U2OS MoA Box Gene Expression Profiles
Set type: drug perturbation
Association: gene-drug perturbation associations by differential expression of gene following drug perturbation
Measurement: gene expression by RNA-seq

Increased expression (9):
PPDPF, SCN4A, RPL32, SNRPD2, KRT17, PYY, RFESD, TRIM47, DPYD

Decreased expression (113):
DBI, FAM162A, TCF19, RELA, JPT1, LEPROTL1, ELOC, RETREG2, MRPL48, VPS39, RPS27A, HDDC2, IMMT, HMGN4, DYNC1LI1, ZDHHC2, ERH, UBA2, MAGED1, RPL12, U2AF2, TRRAP, NBEAL1, GGCX, ATP5MG,
SLC48A1, RPS8, INAFM1, SRPK1, TXNL1, HNRNPDL, MTHFD2, COX6C, PSMA5, SHCBP1, TRPT1, TXNL4A, RPL9, DHRS2, LDHA, ENAH, ELP5, RNF7, DOLPP1, VAMP5, MBOAT2, TUBA1C, PCLAF, TIMELESS, EID2,
PPM1D, CAMK2N2, DDX56, RPS4X, MARVELD1, NOL7, UBN1, NPM1, ELMOD3, TUBB6, NDC1, CIAPIN1, DCTN6, COPZ1, TRIP12, CNPPD1, DUT, BRD3OS, GLIPR2, ATG3, TRNAU1AP, PALLD, ARMC8, PPP1CB, HEXD,
SCAMP2, UBE4B, SEPTIN11, HINT3, SKA2, UQCRQ, JKAMP, SCAF4, TMSB10, DDX27, PHF20, FKBP14, GSR, C1orf174, CACFD1, GTF2A2, CYB5R1, TUBA1B, TBC1D7, HSPA5, B4GALT7, NCBP2AS2, PLAC8, MAP3K14, MRPL51,
ENTPD6, PXMP2, CHMP2A, HACD3, PGK1, TPI1, TMA7, PLEKHA8, GTF3C2, SGCB, C18orf32, THOC7, TXNRD1

Set: AF-16-IB77_10uM
Dose=10uM, Sew2871, S1PR1 agonist;Lysophospholipid edg1 (S1P1) Receptor Agonists targeting S1PR1 (Novartis, 4077460)
Link: https://pubchem.ncbi.nlm.nih.gov/compound/4077460
